Organism: Homo sapiens
Source: Enrichr library L1000 Kinase and GPCR Perturbations
Set type: genes differentially expressed after knockdown, knockout, mutation or overexpression of the named gene
Resource: https://clue.io/

Up-regulated or higher (300):
SNORA21 ANTXR1 ZNF44 TSSK2 RABGGTA ZIC4 DSTYK OR7A17 CYP19A1 PPP2R5A LRP2BP BCORL1 MYH14 CD40LG UBE3B ST8SIA5 ITGA9 CCDC93 DEFA5 P2RX2 PSORS1C1 PPP1R10 WDR7 GTPBP4 OGG1
SORBS2 IRF2BP1 CTLA4 UNC45A RENBP SP140 DPP3 NAALADL1 APC2 MARCKS CABP5 LAMP1 KCMF1 LOC441601 RETSAT MYT1 MBOAT7 FCRL2 KLHL28 KCNS1 SOCS7 GJB4 HERPUD1 GSN-AS1 LPIN1
SHBG CACFD1 NOVA2 ODF1 SLC12A1 TSPAN1 THBS3 SLC52A1 ZNF518A NTN1 LILRB5 FRMD1 GPR12 LY9 CTAGE11P KIR2DL1 SSTR3 VPS53 DRC4 XPNPEP1 PAK5 CRTC1 DUS2 SUN1 ANXA2P1
CLDN3 WNT6 ANKLE2 ECEL1 UBE2D4 CDK16 CARD14 SSBP3 MEG3 GPS2 UNKL DSG3 KCNJ5 CMKLR2 DISC1 PTPN21 DIDO1 MRNIP PAX7 APOL6 DIS3 TNFAIP1 RPL26 HPS1 MAMLD1
DNAJA4 NRG2 PLXNA2 RXFP3 GPR173 RGS7 DKC1 DEFA6 WDR73 PDE6G BTN2A3P OR1F2P RSF1 EIF4A2 HOXC8 ZC3H7B ANXA2P3 IL17RC LYPLA2P1 TUB LOC440792 SFXN3 PLXNB2 EOLA1 CACNG2
ASCL3 PEMT XPNPEP3 ARAP1 GRK5 POU3F3 HS6ST1 CHEK2 DNM2 MYL6 WIZ PLXNB3 HDAC11 PCDHB1 STRAP ZIC3 IQCK ACTR1A SPAG11A EPS15L1 MPP3 KIAA1614 SLC28A2 FTO MAPK8
FGF23 CCDC90B DIAPH1 GJD2 TMEM87A PODNL1 TMEM53 ITGA2 FAM131A GDF5 ACVR2A TRADD CDK5RAP2 CFAP298 APOBEC2 DRD5 MINDY3 USP22 GPC1 TNK1 OCLN SLC6A9 IL17A LMTK1 RRP12
MAPKAPK5 ERGIC3 NRSN2 PMAIP1 HHIPL2 MMP17 UFC1 RANGAP1 SCRG1 B9D2 RASA4 NEUROD2 UBQLN4 NXPE4 BIK CNNM2 MTMR14 PLIN3 TEX41 PHLDB1 ATAD5 MVK RNF10 PSEN2 BTNL2
MED25 SFI1 TBC1D8B MARCHF5 BMP10 RHOBTB2 INSIG1 TP53I11 PFKFB2 RNF220 PPP1R14D KLF6 GLRA2 LGALS13 CASP9 ZNF471 CHRNB2 PDYN SYNGR4 CYP17A1 STEAP1B ATP2B1 DAXX SGCD NMUR1
KIR3DL3 GATA3 PLXNB1 TRPC2 CSDC2 KDM5C FLNB PLEKHA8P1 MCC OLIG2 ATXN8OS APOL5 KRI1 SIAH1 SH3BP5 CANT1 ASXL1 IL37 MAPK6 VGLL3 TRPV5 KLF12 SLC66A3 DNAJC17 ALX3
PCDH12 ZBTB43 EPM2A PHF20 PPP3CC ABL2 PRAMEF12 UGGT2 PDE1C SETDB1 ASB1 SLC38A7 CATSPERZ EIF3L CCNA1 CYLD RPP40 FIG4 INTS1 ATG4B KHDRBS2 ENAH SLC25A4 PITX3 DUSP13B
NTSR2 IFT122 ZBTB17 SOCS1 SMARCA5 FEM1B MYO1D CACTIN MINK1 LUZP4 EOLA2 RFX1 FER1L4 TBC1D12 ETV3 INPP4A HACL2 BCAS1 HTR4 NPPA TEX28 DNAJC6 RBFOX2 MAP4K1 FGF7

Down-regulated or lower (300):
ADGRF5, SHH, KIF22, CDC25A, RPS13, NDUFAF5, SNRPB2, RRP15, SAP18, FKBP3, SAXO6, OR7E24, PDE4D, GNG10, ACIN1, DLD, PALS2, CMC4, ZNF639, ATF7IP2, BCL7C, RERGL, MRPS16, BIRC2, EEF1A1,
GPRC5C, ZNRD2, APOBEC3F, MEFV, LDHC, GJC1, ITGA7, RUSF1, ARHGEF3, HMGN5, PIGO, FCER1A, DOHH, BNIP1, USP36, BRIP1, GTF3C3, SYT1, SNRPA1, UNC119B, CHRD, ADARB1, CYP1A1, C10orf88, SSNA1,
SIRPG, DSPP, ANKRD2, CPLX2, SDHB, SUPT5H, LIPE, MTERF1, NKG7, TMEM260, TREH, CPNE3, ICE2, CDK19, ROS1, CYP2D6, MMD, METTL25B, ATF2, TADA2A, GTF2H4, LOC646934, EIF4B, DCUN1D1, SKP2,
TONSL, PRDM16, CLDN9, TCL6, RNASE4, ERMP1, DDX28, SRRM1, TMX1, OPA3, DSTNP2, LCAT, RADX, DCAF13, SKIC8, GPR45, CCDC86, NUBPL, SPATA1, DYRK2, ZNF771, NCAPH2, UBTF, MSH3, COPS4,
L3MBTL1, LPAR2, SLC5A4, BRCA1, ERCC6L, FAM149A, RAPGEF1, MRPS2, SQSTM1, UBE2O, PSPN, LOC100129361, RUNX1T1, GCFC2, PGK2, GPR4, GIPR, TMPRSS11E, HSPD1, AKAP11, RETREG1, BTN3A2, H2BC12, ARAP3, SARDH,
PCCB, PDGFB, ZNF281, RPS29, PPWD1, E2F6, ETV4, CENPA, MRPL42, GABRB1, NUP37, UBE2M, PACRG, C1QL1, ARPC4, TMEM248, NPTXR, RASA3, NDUFA10, LRRC20, NPEPPS, TRPV6, NDUFB11, RBM15B, LINC02249,
MKKS, GDF11, RPS24, ADRB3, CALCB, SCAND2P, WDR62, EMD, PCNX2, MAIP1, FZR1, AFF1, CLDN14, RAD9A, COA4, SMAD2, LRRC41, ADIPOR2, GPSM2, KHDC4, FABP7, TLR4, CDC42, VAPB, GHSR,
KPNA3, PLPBP, FAM162A, EED, TYMS, F2RL3, RPL11, KLHL23, TIMELESS, SKAP1, MORF4L1, LSM12, DERL2, MNX1, STAU2, PCDH11Y, SLC4A5, IPO4, LIPC, ZNF22, IQCH, TRIM38, RPL18, RPL21, RBMXL2,
GATA2, DHX34, LIMD1, RPS18, POLD1, PRKACG, ABCB8, DONSON, PAICS, RTEL1, CYP2R1, ADORA1, NUP160, RGS11, RPS10, ENOSF1, LOC100288594, RPL39, PUF60, TPI1, RAMP2, BLOC1S1, KHSRP, TBL2, MAPKAPK2,
AMOT, PCLAF, FGF18, KCNC2, BTN3A3, ZNHIT3, FAM66D, ADRA1A, CENPN, GPR25, SRSF2, MPI, TYW2, ESM1, ARHGAP35, SORBS1, NPDC1, PCNA, HMGA1, PARD3, SLC1A7, RPLP0, KIF14, MALT1, LAGE3,
THOP1, SLITRK2, ADAMTS7, MAP3K9, QPCTL, NKX6-1, UCP3, SEPTIN8, NUS1P3, AMDHD2, ADRA2B, ADRA1D, FBXO22, SAR1A, ERI2, NRBP1, EXOG, USP21, STMN1, FABP2, PTTG3P, MRPS34, SURF2, SP1, RBM34,
CRYBG2, KLHL20, SLURP1, BAZ2A, RPS15, TRAP1, LUC7L, ARSD, CEBPE, ILK, DMD, PAX2, KIF25-AS1, CYP39A1, STXBP5L, HCG4, CAVIN2, NUFIP1, RRP9, RPS15A, HMGA2, IGFBP6, NUP188, ABCE1, KSR1

Gene list: GPR64 knockdown 96h MCF7
